Set: CRCGN009_HEPG2_24H:B06
Species: Homo sapiens
Database: Harmonizome dataset Carcinogenome Chemical Perturbation Carcinogenicity Signatures
Description: DMSO perturbation at 24 h in HEPG2 (Carcinogenome)
Set type: small molecule perturbation
Association: gene-small molecule perturbation associations by differential expression of gene following small molecule perturbation
Measurement: gene expression by L1000 assay

Increased expression (19):
NUDT9, AMDHD2, CHMP6, CHEK2, ABCC5, INPP4B, P4HTM, LAGE3, CEBPD, PRR15L, GSTZ1, DYRK3, KCNK1, SFTPB, CYCS, NOTCH1, CCNF, TIAM1, DDX42

Decreased expression (23):
SLC7A5, CCNB2, TLR4, FGFR4, RFC2, INPP1, ST6GALNAC2, LDHD, CTSD, CD58, YME1L1, ITGB1BP1, TXNRD1, CSK, MAPK13, NGRN, OXA1L, MAP4K4, IDH1, DHRS7, TXNDC9, LSM5, CDC25B
